Organism: Homo sapiens
Source: Harmonizome dataset LINCS L1000 CMAP Chemical Perturbation Consensus Signatures
Set type: small molecule perturbation
Association: gene-small molecule associations by differential expression of gene following small molecule perturbation
Measurement: gene expression by L1000 assay

Increased expression (198):
WDR77, MEX3D, TRPC4AP, FADD, NHERF2, ABI2, TUBB2A, MECR, PLXNA3, RNF8, SEPTIN11, GLYR1, TRAM2, NAGLU, TGM2, PRORP, DTX3, PDE3A, SUCLG2, ECI2, NDST1, UBL4A, MRM1, CDC42BPB, NDUFA10,
HNRNPA0, EXOC2, PLCG1, SLC26A2, TMPRSS15, LMO1, PRPF31, TELO2, EHMT2, PCBP4, FASTK, NELFCD, PDLIM4, CCND1, ANP32A, NPR3, SEPTIN2, MSL3, PSMD3, STK25, HSP90B2P, FHL3, ITGB5, FKRP, RAB35,
RITA1, MSL1, CCL17, MAP6D1, MTCH1, SEPTIN9, WDR82, PCDHA2, VEGFB, SLC9D1, SMR3A, COG4, H2BC11, FAF1, GMPS, NIN, BTN3A3, TCF25, SMARCE1, SYMPK, BEX3, ZFHX3, VPS52, LMNB2, FAM124B,
GTF3C2, TP53I3, DDR1, METTL13, TSR3, POFUT1, F2RL2, GNG5, ERBB2, SEPHS1, TNFAIP1, HNRNPUL1, F2RL3, BRSK2, CHCHD3, MFAP2, PDS5A, DIDO1, DNASE2B, GIGYF2, SYNCRIP, RASA3, MROH9, DDAH2, GPD1,
TCF3, LIPE, TPX2, PACS2, ALKBH4, RIC8A, CYFIP1, KDELR3, TUBB1, PSRC1, DRD4, PCDHA5, SLC25A21, TDP1, GALNT12, NMT1, TEX261, COL4A2, CDC123, COPS6, PSMB5, UBE2D4, FASTKD4, GANAB, PCDHB11,
STMN3, KCNG2, CAVIN1, CAPZB, DDX23, ARL2, DOCK1, RAPGEFL1, EIF4B, PCBP1, CNP, TAF6L, ERAP2, OBSL1, DNM1, COPS7B, XYLB, BDH1, LMX1B, STAT6, GRAP2, BYSL, SOX4, ITGB3, GPR20,
APOL1, PLTP, DYRK2, OTOF, NPM3, TMEM132A, SLC2A4RG, SCARA3, TYRO3, FAM222B, ZC4H2, ZNF197, RTL8C, MELTF, RPS6KA1, ATN1, CAPNS1, ASB9, MVP, LY6G6D, DYNC1I2, ERCC2, CCL2, HDAC3, FASTKD2,
RPAP3, IMPG2, CAVIN2, MLNR, FUS, DDX54, MUC7, ATP11A, CBR1, LRAT, YIF1B, ZNF592, POGLUT2, DHX35, TBL3, TNPO3, PAPPA, MYL9, AGK, INTS5, DNAJC7, GDPD5, DTYMK

Decreased expression (147):
SYBU, NUP58, HSPH1, INSIG1, DCAF4, HSPA13, PTPRK, RORA, POLR1D, TRIB3, TPT1, TUT7, NPC1, SORBS1, VLDLR, PTGS2, NCF4, ENTPD5, CDC37L1, FBXW12, ASNS, TBC1D9, NEDD4L, PTK2B, ZNF160,
TUFT1, GAPVD1, CASQ2, CHAC1, NR4A2, ELL2, UPP1, MTMR6, POLR1B, CD37, ZNF432, PLEKHM1, DNAJB9, ADNP2, SIM2, LRRC49, LGALS3, HSPA2, IRF9, KCNE4, ZNF410, CYP17A1, SEL1L, HEY1, ATP8B1,
DIP2A, TSC22D3, RUNDC3B, VTCN1, CHORDC1, SLC38A2, MTMR3, JAG1, TKTL1, THAP10, CTH, GALNT3, OSTM1, NFIL3, HERC5, GATM, CCDC28A, ZCWPW1, KDM6B, UFM1, EIF2AK3, DAPP1, ATF3, SOCS2, RADX,
ALPK1, DPYS, TCP11, CLDN8, ZNF721, RAP1B, PRR15L, PTPN13, ASMTL, FTCD, TMEM50B, MSMO1, TRIM2, SLITRK2, PAGE4, SAT1, ZNF562, CROT, SAP18, PANK3, CCNG2, NUDT11, GARS1, TMEM40, MACO1,
TRAPPC2, CALCOCO2, ABCA5, SNX16, AOX1, RNF103, RB1CC1, HECA, MX1, CEMIP, PRR11, PRSS23, YPEL5, RNF6, HYOU1, IFI6, GDF15, DCLK1, SC5D, CEP57, MYB, PPP1R3C, DAZL, MMP1, RAB5B,
ROBO1, TSPYL2, IFRD1, MB, SEC23B, TP63, TSC1, DNAJC3, SMPDL3A, RCAN1, S100A14, SCUBE2, STC2, FOSL2, ARF4, UCHL3, RNF115, HSD17B7, TFR2, IL1R1, ZNF177, API5

Gene set: BRD-K31884664
